CPC016 MCF7 24H-u 18666a-10.0
Homo sapiens, Enrichr library LINCS L1000 Chem Pert

Set type: genes differentially expressed after treatment with a drug or compound
Resource: https://clue.io/

Up-regulated or higher (72):
ETV2 ZWILCH ALDOA DCTD DLGAP1 DSG2 KCNK5 ARHGAP28 DOCK9 AMZ2 ACTB ALDH9A1 DCPH1 C1QB CACYBP ALPG FRMPD1 ZXDC CFAP45 GHR AMT AKR1C1 CYP2A7 CCDC30 SPP1
KCNQ1 AP1M2 CLEC1B RELB NOTCH1 ASPH CLPX APBB2 RAB11B CDC40 CDK2 CLCN7 CPNE6 CR2 DLGAP4 EP400 EPPK1 MISP GPATCH1 CHRDL1 ABL1 ZXDB RECK BET1 MSH6
NPR1 NAXD CDC20 AMACR IGF1R ADH5 GGA2 HTR5A GMNN BHLHE40 AKR1C3 C1QA JPT2 ARID4B CBFA2T2 DNAJC9 KCNJ12 CYBB BATF GNB5 CLTA CA12

Down-regulated or lower (22):
- AFF1 (ALF transcription elongation factor 1)
- BMAL1 (basic helix-loop-helix ARNT like 1)
- DAXX (death domain associated protein)
- EPOR (erythropoietin receptor)
- NTRK2 (neurotrophic receptor tyrosine kinase 2)
- ST7 (suppression of tumorigenicity 7)
- C1orf35 (chromosome 1 open reading frame 35)
- CD7 (CD7 molecule)
- CCDC81 (coiled-coil domain containing 81)
- AGXT (alanine--glyoxylate aminotransferase)
- APBA1 (amyloid beta precursor protein binding family A member 1)
- SLC14A2 (solute carrier family 14 member 2)
- ELK4 (ETS transcription factor ELK4)
- DSP (desmoplakin)
- CHD3 (chromodomain helicase DNA binding protein 3)
- DOCK6 (dedicator of cytokinesis 6)
- GOLGB1 (golgin B1)
- ARAP2 (ArfGAP with RhoGAP domain, ankyrin repeat and PH domain 2)
- SPEN (spen family transcriptional repressor)
- WASHC3 (WASH complex subunit 3)
- NPAS2 (neuronal PAS domain protein 2)
- TFDP1 (transcription factor Dp-1)
